Ibrutinib Yap1 Reverses Brafi GSE145990 3
Homo sapiens, Enrichr library RNAseq Automatic GEO Signatures Human

Study: GSE145990
Set type: genes differentially expressed between conditions of a GEO RNA-seq study

Up-regulated or higher (250):
ABCA2, ABCC10, ABCC6, AC005077.14, AC006011.4, AC090094.1, AC096949.1, AC107982.4, ACAD8, ACCS, ACSM3, ADAMTS14, ADAT1, AGAP12P, AL513122.1, ALDH1L2, AMDHD2, AMIGO3, AMZ1, ANKHD1-EIF4EBP3, ANKRD13B, ANKRD18A, ANPEP, AOC3, AP1G2,
ARRDC3, ATG2A, ATP5MF-PTCD1, B4GALT6, BACE2, BCO2, BRAT1, C4B, CAMK2B, CASTOR2, CATSPERH, CCDC136, CCDC74B, CCT6A3P, CDRT4, CEBPZOS, CELSR3, CEND1, CENPI, CH17-264B6.4, CH17-472G23.4, CH17-64J14.4, CHRNE, CIMAP1B, CLEC11A,
CMTM1, COL4A5, CTD-2369P2.12, CUL9, DAGLA, DERL3, DLX6, DND1, DOCK10, DYNC2H1, EXOC6B, FAM161A, FAM86DP, FAM86EP, FBXO36, FBXO43, FBXW8, GDF1, GLDC, GLI4, GLTPD2, GOLGA1, GOLGA2P5, GOLGA6L5P, GPR17,
GPR55, GRAMD1C, H3P6, HCAR1, HEG1, HEMK2, HIP1, HRCT1, HSF4, HSPG2, HTR7, IDUA, IFT74, IGF2R, IGHVII-30-43, IL17RE, IL4R, IP6K3, IQSEC2, ITGB1P1, JAM2, KALRN, KLF15, KLHL17, KLHL25,
LAG3, LAMA5, LEAP2, LKAAEAR1, LMBRD2, LMNTD2, LRP8, LRRC74BNL, LTBP3, LYPD1, MADD, MAGEC1, MAP1A, MAP1S, MAP3K5, MAU2, MDGA1, MERTK, MICE, MICOS10-NBL1, MLYCD, MYADM, MYO15B, MYO5C, MYZAP,
NAMPTP1, NAPEPLD, NBEAL2, NDST2, NEMP2, NEO1, NHSL1, NIPA1, NISCH, NME1-NME2, ODAD3, OSMR, OXCT2, PACS1, PAX6, PCDHGB7, PDE8B, PEAR1, PERM1, PHC1, PIDD1, PLA2G4B, PLA2G4C, PLBD2, PLEKHG2,
PLEKHM3, PLXNA3, POU5F1, PPDPF, PPP1R12B, PPP1R3E, PPP4R1L, PRELID3A, PRKAA2, PRKD1, PRRG2, PTPN20, PTPN23, RADIL, RARB, RBM44, RCBTB2, RFFL, RGL4, RHPN1, RIMBP3B, RNF157, RNF31, RP1-95L4.4, RP11-111K18.1,
RP11-124L9.1, RP11-201K10.3, RP11-274B21.3, RP11-34P13.15, RP11-371A22.1, RP11-411B6.6, RP11-438J1.1, RP11-443P15.2, RP11-514P8.6, RP11-599J14.2, RP11-697E2.6, RP11-697E2.7, RP11-793H13.10, RP5-966M1.6, RTL9, RUNDC1, RUNDC3B, RUNX3, SAP130, SCAND2P, SCNN1D, SERF1A, SGSH, SH3KBP1, SHISAL2A,
SHOX2, SIPA1L1, SIX1, SLC15A2, SLC20A1, SLC23A3, SLC24A1, SLC26A11, SLC5A2, SLIT2, SMIM11B, SPIRE2, SPTBN2, STPG1, SULT1A4, SYCP2, SYNJ2, SYNJ2BP-COX16, TCIRG1, TEKT4P2, TEX14BP, TGFB3, TGM2, THBD, TLR6,
TMCC3, TMEM143, TMEM175, TMEM38A, TMEM63A, TMTC1, TP53INP2, TRIM62, TTC28, TTLL3, UCN, VIPR1, VPS13C, WDR91, WFIKKN1, WSB1, ZBTB20, ZFHX2, ZFP91-CNTF, ZFYVE19, ZNF287, ZNF548, ZNF580, ZNF709, ZNF763

Down-regulated or lower (250):
AAMP ABC7-42404400C24.1 ABT1 AC010970.2 AC026348.1 ACTG2 ADGRE1 ALOXE3 ALYREF ANAPC15 ARL16 ARL3 ARL4D ARL6IP4 ATF3 ATP5MC1 ATP5MC3 BEX1 BIRC5 C11orf98 C15orf61 C1orf122 C1orf52 C1QTNF12 CAMKMT
CCNC CDC42 CDK7 CENPS-CORT CFAP184 CH17-431G21.1 CHRNA3 CLN5 CLTB CMC1 COA8 COMMD3-BMI1 COMMD8 COX17 COX6C CPLX1 CTC-429P9.4 CTD-2192J16.17 CTD-2568A17.1 DBIL5P DCLK1 DEPTOR DGKI DMRTA1 DNAAF10
DNAAF2 DNAJC25-GNG10 DPM3 DPY19L2P5 DRAP1 DTYMK DYNAP EEF1AKMT1 EID3 EIF6 EMC4 EMC7 ENY2 EXOSC4 EXOSC5 FAU FBXO31 FIP1L1 FKBP4 FMC1-LUC7L2 FUCA2 GEMIN6 GFUS GLRX3 GNRHR2
GPATCH3 GPX1 GTF2A2 H2AZ1 H4C5 HCN4 HDGF HMGB1 HMGB1P5 HMGN2 HNRNPA1 HNRNPA1P16 HNRNPC HRAS HSCB HSD17B10 HSPE1 ILF2 IPO5P1 ITPA KCTD19 KIAA0040 KRT10 LIN7C MAGEA6
MAGOH MAGOHB MAP7 MDP1 MEF2C METTL1 MIS18A MRPL39 MRPL43 MRPL47 MRPL51 MRPL52 MRPL9 MRPS28 MSANTD3-TMEFF1 MSI1 MSL3 MXRA7 MYOM3 NANP NDUFA5 NDUFAF8 NDUFB4 NDUFB9 NDUFS6
NDUFV2P1 NECAB1 NHEJ1 NHP2 NKX2-4 NME1 NME2 NOL7 NUBP1 NUDT16L1 OGG1 PABPN1 PAIP1 PDCD5 PEA15 PFDN2 PHEX PIK3C3 PIN4 PLAC8 PLLP PMF1 POLR2F POLR2J2 POP7
PPEF2 PPIH PPP1R14B PRH1-PRR4 PROSER2 PSG6 PSMA2 PSMB6 PSMC1P1 PSMG1 PTMA RAB32 RABEPK RAN RANBP1 RAP1B RBIS RBM8A REXO2 RFK RGPD5 RNASE10 ROPN1L RP11-113D6.10 RP11-134F2.8
RP11-345J4.5 RP11-977G19.10 RP5-1022E24.6 RPL10 RPL11 RPL23 RPL24 RPL30 RPL34 RPL35A RPL37 RPL9 RPS17 RPS23 RPS25 RPS2P5 RPS4X RPS8 RPS9 RRP1 SAR1B SEC11A SET SF3B6 SKA2
SLC25A26 SLC7A7 SMAD7 SMIM11 SNHG32 SNRPB SNRPB2 SNRPD1 SNRPG SP140 SRA1 STX7 SUB1 TAF7 TAF9 TATDN1 TBC1D26 TBCA TFR2 TIMM50 TIPRL TMEM14B TMEM50A TMEM65 TOMM22
TRAPPC3 TRIM36 TRIM39 TRIP6 TRMT13 TSEN15 TSLIG2 TSNAX TSNAX-DISC1 TSPAN17 TUSC2 TXNL1 UBE2D1 UBE2FP1 UBE2I UQCC3 UQCC5 URAHP UTP11 VWA5B2 YEATS4 ZBTB45P2 ZMAT2 ZNF345 ZNF695
